Elagolix sodium_COLO 205
Homo sapiens, Harmonizome dataset Tahoe Therapeutics Tahoe 100M Perturbation Atlas

Elagolix sodium perturbation in COLO 205 cell line (Tahoe Therapeutics)

Set type: drug perturbation
Association: gene-drug perturbation associations by differential expression of gene following drug perturbation
Measurement: gene expression by RNA-seq

Increased expression (100):
DNAJC15, INTS6, CYP3A5, RNF213, SMAD3, HCN1, STS, LRCH1, RIGI, CHST11, TNS4, MX1, DDX60L, CTBP2, PLSCR2, MLPH, HIVEP2, CEMIP, NABP1, POU2F2, PADI1, BCL2L1, SRRM2, KIF16B, EPHA2,
MPRIP, GMDS, SH3PXD2A, SHB, FBXO39, ANXA2, PRSS22, LRRC8A, RSAD2, NCOR2, ARHGAP26, PLEKHM1, TRIO, ZHX2, FHIT, CATSPERB, IMMP2L, SIPA1L2, DSCAML1, IGFBP3, ZSWIM6, PITPNC1, EPHB3, TSHZ2, SLC16A3,
GLS2, DIP2B, DHFR, SLC2A1, POF1B, NFAT5, DCBLD2, ARHGAP27, TM4SF19, SEPTIN9, VEGFA, EEIG1, PPP1R10, UBAP2, PLEC, ASXL1, HOMER1, EFNB2, ANKRD18A, HKDC1, AKAP13, GON4L, ITGA3, EPHB2, MAML3,
MAD1L1, TOX3, IFI44, SDCBP, RFX3, PRKCE, CDK5RAP3, HNRNPA3, SKI, FXR1, BCR, SZT2, TPM3, PLSCR1, RAPGEF2, DNAJB6, KYNU, ITGB1, ABO, RCOR1, TJP1, PRR5L, GAREM1, AHRR, ZEB1

Decreased expression (100):
B2M HSP90B1 GAPDH TPT1 HSPA5 ZMYND8 HLA-B LCN2 PTMA TXNIP BTBD9 MBNL2 ATP1B1 IFI6 CANX UBC RHOBTB3 H1-0 STAT1 PKM RPS6 PTBP3 PABPC1 PDIA3 PGK1
AHI1 RUNX1 PARP14 EIF1 PERP SCD GFPT1 MACC1 P4HB EGLN3 EPCAM ENO1 P4HA1 ZKSCAN1 HLA-E PATJ DSTN IFI27 CALR UBR2 FNDC3A YWHAZ NCKAP5 RRBP1 ZNF292
TOP2A SPATS2L NDRG1 LDHA SPTBN1 ABLIM1 RPLP1 GOLGB1 HLA-A ERC2 NT5C3A HLA-C GCC2 ARHGAP5 ARL6IP1 IRF1 SPDYA LYZ PARP4 TM9SF2 IFNGR1 B4GALT5 PAN3 XAF1 DSCAM
GOLGA4 EZR LOC102724023 DIAPH3 TMSB10 ARF1 RPL34 APOL1 SBF2 CD46 TRIM2 RBM39 MKI67 EHF RPL19 DNAJC3 AP3B1 MYO1E COPB1 RPL12 TNRC6B GNAS SLC38A1 ANKHD1 STAU1
